# enoxacin-4655

Organism: Homo sapiens
Source: Harmonizome dataset CMAP Signatures of Differentially Expressed Genes for Small Molecules
Set type: small molecule perturbation
Association: gene-small molecule associations by differential expression of gene following small molecule perturbation
Measurement: gene expression by microarray

Increased expression (99):
- FCAR (Fc alpha receptor)
- HLA-DPA1 (major histocompatibility complex, class II, DP alpha 1)
- EPM2A (EPM2A glucan phosphatase, laforin)
- PLA2G3 (phospholipase A2 group III)
- VGLL1 (vestigial like family member 1)
- UTP14A (UTP14A small subunit processome component)
- NCR1 (natural cytotoxicity triggering receptor 1)
- UCP3 (uncoupling protein 3)
- DRP2 (dystrophin related protein 2)
- PLPPR4 (phospholipid phosphatase related 4)
- TNFAIP3 (TNF alpha induced protein 3)
- TNFRSF11B (TNF receptor superfamily member 11b)
- PTGDS (prostaglandin D2 synthase)
- VPS33A (VPS33A core subunit of CORVET and HOPS complexes)
- APBB2 (amyloid beta precursor protein binding family B member 2)
- ATP2C2 (ATPase secretory pathway Ca2+ transporting 2)
- FCER1A (Fc epsilon receptor Ia)
- GPR75 (G protein-coupled receptor 75)
- FUT6 (fucosyltransferase 6)
- CPEB3 (cytoplasmic polyadenylation element binding protein 3)
- SARM1 (sterile alpha and TIR motif containing 1)
- PAPPA2 (pappalysin 2)
- DMPK (DM1 protein kinase)
- PIK3IP1 (phosphoinositide-3-kinase interacting protein 1)
- TRIM29 (tripartite motif containing 29)
- COL9A3 (collagen type IX alpha 3 chain)
- HUWE1 (HECT, UBA and WWE domain containing E3 ubiquitin protein ligase 1)
- DPYSL4 (dihydropyrimidinase like 4)
- LEF1 (lymphoid enhancer binding factor 1)
- SMAD5-AS1 (SMAD5 antisense RNA 1)
- BST1 (bone marrow stromal cell antigen 1)
- ATP6V0A2 (ATPase H+ transporting V0 subunit a2)
- PRDM14 (PR/SET domain 14)
- MINDY1 (MINDY lysine 48 deubiquitinase 1)
- CD1C (CD1c molecule)
- FMOD (fibromodulin)
- GADD45G (growth arrest and DNA damage inducible gamma)
- SOS2 (SOS Ras/Rho guanine nucleotide exchange factor 2)
- COL14A1 (collagen type XIV alpha 1 chain)
- PVT1 (Pvt1 oncogene)
- LILRA1 (leukocyte immunoglobulin like receptor A1)
- CDC42 (cell division cycle 42)
- NR1H4 (nuclear receptor subfamily 1 group H member 4)
- CHIA (chitinase acidic)
- VPS37A (VPS37A subunit of ESCRT-I)
- NR4A2 (nuclear receptor subfamily 4 group A member 2)
- FLJ22184
- HOOK1 (hook microtubule tethering protein 1)
- IBSP (integrin binding sialoprotein)
- CXCR4 (C-X-C motif chemokine receptor 4)
- CARD10 (caspase recruitment domain family member 10)
- SUGP1 (SURP and G-patch domain containing 1)
- GLRA1 (glycine receptor alpha 1)
- PML (PML nuclear body scaffold)
- PCDHB3 (protocadherin beta 3)
- LOC100294391
- EXOSC2 (exosome component 2)
- PI3 (peptidase inhibitor 3)
- ARTN (artemin)
- WSB1 (WD repeat and SOCS box containing 1)
- CST4 (cystatin S)
- SELENOP (selenoprotein P)
- FLT4 (fms related receptor tyrosine kinase 4)
- TAOK1 (TAO kinase 1)
- B3GAT1 (beta-1,3-glucuronyltransferase 1)
- MYL10 (myosin light chain 10)
- CXCR2 (C-X-C motif chemokine receptor 2)
- RAB2A (RAB2A, member RAS oncogene family)
- RAD23B (RAD23 nucleotide excision repair protein B)
- VASH1 (vasohibin 1)
- SCN11A (sodium voltage-gated channel alpha subunit 11)
- HABP4 (hyaluronan binding protein 4)
- MEF2D (myocyte enhancer factor 2D)
- LRRFIP1 (LRR binding FLII interacting protein 1)
- ONECUT2 (one cut homeobox 2)
- PRELID3A (PRELI domain containing 3A)
- FBRS (fibrosin)
- RFXAP (regulatory factor X associated protein)
- IGHG1 (immunoglobulin heavy constant gamma 1 (G1m marker))
- DCX (doublecortin)
- URB1 (URB1 ribosome biogenesis factor)
- SSTR2 (somatostatin receptor 2)
- ZNF334 (zinc finger protein 334)
- ZFP36L1 (ZFP36 like 1 zinc finger CCCH-type)
- SULF1 (sulfatase 1)
- SLC7A8 (solute carrier family 7 member 8)
- KHDRBS1 (KH RNA binding domain containing, signal transduction associated 1)
- ENPEP (glutamyl aminopeptidase)
- PCSK6 (proprotein convertase subtilisin/kexin type 6)
- PRDM12 (PR/SET domain 12)
- INSR (insulin receptor)
- JAG1 (jagged canonical Notch ligand 1)
- RPL35A (ribosomal protein L35a)
- CSF1R (colony stimulating factor 1 receptor)
- ADH1B (alcohol dehydrogenase 1B (class I), beta polypeptide)
- RPS4Y1 (ribosomal protein S4 Y-linked 1)
- SBNO1 (strawberry notch homolog 1)
- ERAP1 (endoplasmic reticulum aminopeptidase 1)
- MCTP2 (multiple C2 and transmembrane domain containing 2)

Decreased expression (100):
- A4GALT (alpha 1,4-galactosyltransferase (P1PK blood group))
- ACP2 (acid phosphatase 2, lysosomal)
- ALOX12P2 (arachidonate 12-lipoxygenase pseudogene 2)
- ANKRD40 (ankyrin repeat domain 40)
- AUH (AU RNA binding methylglutaconyl-CoA hydratase)
- B3GNT2 (UDP-GlcNAc:betaGal beta-1,3-N-acetylglucosaminyltransferase 2)
- BAHD1 (bromo adjacent homology domain containing 1)
- BEX1 (brain expressed X-linked 1)
- C1QTNF1 (C1q and TNF related 1)
- CAMKMT (calmodulin-lysine N-methyltransferase)
- CCDC198 (coiled-coil domain containing 198)
- CIDEC (cell death inducing DFFA like effector c)
- CINP (cyclin dependent kinase 2 interacting protein)
- CIRSR (corepressor of RBPJ and splicing regulator)
- CLBA1 (clathrin binding box of aftiphilin containing 1)
- CLDN15 (claudin 15)
- CNTNAP1 (contactin associated protein 1)
- COQ4 (coenzyme Q4)
- CPZ (carboxypeptidase Z)
- CWF19L1 (CWF19 like cell cycle control factor 1)
- CYBRD1 (cytochrome b reductase 1)
- DEPTOR (DEP domain containing MTOR interacting protein)
- DNAJC3 (DnaJ heat shock protein family (Hsp40) member C3)
- EHF (ETS homologous factor)
- ERCC2 (ERCC excision repair 2, TFIIH core complex helicase subunit)
- FBXL7 (F-box and leucine rich repeat protein 7)
- FMO4 (flavin containing dimethylaniline monoxygenase 4)
- FUZ (fuzzy planar cell polarity protein)
- GABRA2 (gamma-aminobutyric acid type A receptor subunit alpha2)
- GPR27 (G protein-coupled receptor 27)
- GTF2I (general transcription factor IIi)
- GTF3C5 (general transcription factor IIIC subunit 5)
- H2AJ (H2A.J histone)
- H2BC17 (H2B clustered histone 17)
- HDAC7 (histone deacetylase 7)
- HERC3 (HECT and RLD domain containing E3 ubiquitin protein ligase 3)
- HSPA1L (heat shock protein family A (Hsp70) member 1 like)
- IL6 (interleukin 6)
- JHY (junctional cadherin complex regulator)
- KLHL25 (kelch like family member 25)
- KPNA5 (karyopherin subunit alpha 5)
- KRT20 (keratin 20)
- LAMC3 (laminin subunit gamma 3)
- LIG4 (DNA ligase 4)
- LIME1 (Lck interacting transmembrane adaptor 1)
- LSM14B (LSM family member 14B)
- LTC4S (leukotriene C4 synthase)
- MANBA (mannosidase beta)
- MBL1P (mannose binding lectin 1, pseudogene)
- MFSD6 (major facilitator superfamily domain containing 6)
- MINDY3 (MINDY lysine 48 deubiquitinase 3)
- MOCS3 (molybdenum cofactor synthesis 3)
- MYH15 (myosin heavy chain 15)
- NPFFR1 (neuropeptide FF receptor 1)
- NPM3 (nucleophosmin/nucleoplasmin 3)
- NTF3 (neurotrophin 3)
- NUPR1 (nuclear protein 1, transcriptional regulator)
- PCDH12 (protocadherin 12)
- PGGT1B (protein geranylgeranyltransferase type I subunit beta)
- PGPEP1 (pyroglutamyl-peptidase I)
- PID1 (phosphotyrosine interaction domain containing 1)
- PITPNM1 (phosphatidylinositol transfer protein membrane associated 1)
- PLCD1 (phospholipase C delta 1)
- PLD2 (phospholipase D2)
- PTK6 (protein tyrosine kinase 6)
- R3HCC1L (R3H domain and coiled-coil containing 1 like)
- RAPGEFL1 (Rap guanine nucleotide exchange factor like 1)
- RSL24D1 (ribosomal L24 domain containing 1)
- SCGB2A2 (secretoglobin family 2A member 2)
- SH3TC1 (SH3 domain and tetratricopeptide repeats 1)
- SLC25A40 (solute carrier family 25 member 40)
- SMPD2 (sphingomyelin phosphodiesterase 2)
- SMPDL3B (sphingomyelin phosphodiesterase acid like 3B)
- SMR3A (submaxillary gland androgen regulated protein 3A)
- SPATA2L (spermatogenesis associated 2 like)
- SPINK1 (serine peptidase inhibitor Kazal type 1)
- SPTBN2 (spectrin beta, non-erythrocytic 2)
- STAB2 (stabilin 2)
- STAG3L4 (STAG3 cohesin complex component like 4 (pseudogene))
- STEAP4 (STEAP4 metalloreductase)
- STK16 (serine/threonine kinase 16)
- TBL1XR1 (TBL1X/Y related 1)
- TBX19 (T-box transcription factor 19)
- TFAP4 (transcription factor AP-4)
- TINAGL1 (tubulointerstitial nephritis antigen like 1)
- TMA16 (translation machinery associated 16 homolog)
- TMEM183A (transmembrane protein 183A)
- TMEM212 (transmembrane protein 212)
- TNFRSF8 (TNF receptor superfamily member 8)
- TNRC6B (trinucleotide repeat containing adaptor 6B)
- TRAPPC13 (trafficking protein particle complex subunit 13)
- TRPC5 (transient receptor potential cation channel subfamily C member 5)
- TUBA4B (tubulin alpha 4b)
- WNT10B (Wnt family member 10B)
- ZBTB22 (zinc finger and BTB domain containing 22)
- ZCWPW1 (zinc finger CW-type and PWWP domain containing 1)
- ZNF205 (zinc finger protein 205)
- ZNF230 (zinc finger protein 230)
- ZNF778 (zinc finger protein 778)
- ZNF816 (zinc finger protein 816)
